Organism: Homo sapiens
Source: Harmonizome dataset CMAP Signatures of Differentially Expressed Genes for Small Molecules
Set type: small molecule perturbation
Association: gene-small molecule associations by differential expression of gene following small molecule perturbation
Measurement: gene expression by microarray

Increased expression (99):
- COL4A2 (collagen type IV alpha 2 chain)
- SEMA3G (semaphorin 3G)
- MEF2D (myocyte enhancer factor 2D)
- G0S2 (G0/G1 switch 2)
- ZNF226 (zinc finger protein 226)
- BEX1 (brain expressed X-linked 1)
- KATNB1 (katanin regulatory subunit B1)
- ZNF473 (zinc finger protein 473)
- LIG3 (DNA ligase 3)
- GK3 (glycerol kinase 3)
- IDS (iduronate 2-sulfatase)
- PACS2 (phosphofurin acidic cluster sorting protein 2)
- TRPV2 (transient receptor potential cation channel subfamily V member 2)
- CILK1 (ciliogenesis associated kinase 1)
- RPP25 (ribonuclease P/MRP subunit p25)
- MT1H (metallothionein 1H)
- ASPSCR1 (ASPSCR1 tether for SLC2A4, UBX domain containing)
- SNRK (SNF related kinase)
- CYB561 (cytochrome b561)
- FKBP4 (FKBP prolyl isomerase 4)
- SENP3 (SUMO specific peptidase 3)
- EEF2KMT (eukaryotic elongation factor 2 lysine methyltransferase)
- G6PC3 (glucose-6-phosphatase catalytic subunit 3)
- FH (fumarate hydratase)
- KAZN (kazrin, periplakin interacting protein)
- RSAD1 (radical S-adenosyl methionine domain containing 1)
- LZTR1 (leucine zipper like post translational regulator 1)
- VCX2 (variable charge X-linked 2)
- DEF8 (differentially expressed in FDCP 8 homolog)
- ZNF133 (zinc finger protein 133)
- SULT1A2 (sulfotransferase family 1A member 2)
- ABHD6 (abhydrolase domain containing 6, acylglycerol lipase)
- INO80B (INO80 complex subunit B)
- GCAT (glycine C-acetyltransferase)
- DYM (dymeclin)
- MT1HL1 (metallothionein 1H like 1)
- STOML1 (stomatin like 1)
- SUGP1 (SURP and G-patch domain containing 1)
- HYAL2 (hyaluronidase 2)
- NLE1 (notchless homolog 1)
- UBTF (upstream binding transcription factor)
- SBF1 (SET binding factor 1)
- FRY (FRY microtubule binding protein)
- MAP4 (microtubule associated protein 4)
- MT1G (metallothionein 1G)
- PLPPR3 (phospholipid phosphatase related 3)
- NQO1 (NAD(P)H quinone dehydrogenase 1)
- ZNF839 (zinc finger protein 839)
- TXNL4A (thioredoxin like 4A)
- PCDHGB5 (protocadherin gamma subfamily B, 5)
- NUFIP1 (nuclear FMR1 interacting protein 1)
- SLC16A4 (solute carrier family 16 member 4)
- CYP3A4 (cytochrome P450 family 3 subfamily A member 4)
- ERCC1 (ERCC excision repair 1, endonuclease non-catalytic subunit)
- CCL4 (C-C motif chemokine ligand 4)
- RRP7A (ribosomal RNA processing 7 homolog A)
- MSRB2 (methionine sulfoxide reductase B2)
- ZNF37BP (zinc finger protein 37B, pseudogene)
- IL1RAP (interleukin 1 receptor accessory protein)
- SLC25A44 (solute carrier family 25 member 44)
- TNPO2 (transportin 2)
- MT1F (metallothionein 1F)
- SURF1 (SURF1 cytochrome c oxidase assembly factor)
- PDCD11 (programmed cell death 11)
- RTL10 (retrotransposon Gag like 10)
- NAB2 (NGFI-A binding protein 2)
- EGR3 (early growth response 3)
- GEMIN4 (gem nuclear organelle associated protein 4)
- TSC22D4 (TSC22 domain family member 4)
- FOSL1 (FOS like 1, AP-1 transcription factor subunit)
- IL24 (interleukin 24)
- UBE2D4 (ubiquitin conjugating enzyme E2 D4)
- CAPN15 (calpain 15)
- MT1M (metallothionein 1M)
- TCOF1 (treacle ribosome biogenesis factor 1)
- CNPPD1 (cyclin Pas1/PHO80 domain containing 1)
- SLC30A1 (solute carrier family 30 member 1)
- IVNS1ABP (influenza virus NS1A binding protein)
- HGF (hepatocyte growth factor)
- PYGB (glycogen phosphorylase B)
- MT1E (metallothionein 1E)
- UCP2 (uncoupling protein 2)
- BMPR1A (bone morphogenetic protein receptor type 1A)
- PDLIM7 (PDZ and LIM domain 7)
- TNF (tumor necrosis factor)
- HSF1 (heat shock transcription factor 1)
- HTRA2 (HtrA serine peptidase 2)
- TWNK (twinkle mtDNA helicase)
- SPPL2B (signal peptide peptidase like 2B)
- RUSF1 (RUS family member 1)
- NR4A2 (nuclear receptor subfamily 4 group A member 2)
- SDC2 (syndecan 2)
- ASB8 (ankyrin repeat and SOCS box containing 8)
- MT1X (metallothionein 1X)
- BAD (BCL2 associated agonist of cell death)
- RUFY3 (RUN and FYVE domain containing 3)
- SEC24D (SEC24 homolog D, COPII component)
- MT2A (metallothionein 2A)
- ZNF442 (zinc finger protein 442)

Decreased expression (99):
ABHD17B, ADM, ADRB2, ALDOC, ANKFY1, ANKZF1, ARG1, ATAD2, ATF3, BBC3, BHLHE40, BNIP3, BNIP3L, BRIP1, C21orf91, CAPN1, CBL, CCDC88C, CCNE2, CD1D, CDKN1A, CISH, CLEC2B, CWF19L1, CX3CR1,
CYTIP, DUSP5, E2F8, EGLN1, EGR2, ENO2, FCGR2B, GBE1, GJA1, GNA13, GPNMB, GPR18, GPRC5C, GYS1, HCAR3, HILPDA, IFT81, INF2, INSIG2, IRX5, KANSL1L, KDM3A, KMT5A, KRCC1, LIG4,
LRRK1, MGAT1, MINDY2, MTHFS, MX2, MXI1, MYBL1, MYLIP, NCF1C, NDRG1, P4HA1, PFKFB3, PLA2G15, PLEKHA2, PLOD2, PNRC1, PTGS2, RAB23, RAB33B, RAPGEF6, RGS13, RGS2, RHOBTB2, RIPK1, RLF,
RPL23AP32, SALL2, SLC25A40, SLC2A3, SLC2A5, SLC6A8, SREBF1, TGM5, TLR4, TMEM156, TMEM242, TMEM45A, TNFRSF12A, TXLNG, TXNIP, VASH1, VGLL4, ZBTB10, ZFYVE16, ZNF212, ZNF222, ZNF395, ZNF654, ZNF665

Gene set: betulinic acid-1345
